Set: A549 CARMOFUR 10UM 24H
Species: Homo sapiens
Database: Enrichr library Sciplex Drug Perturbation Signatures 2025
Set type: genes differentially expressed after treatment with a drug or compound
Resource: https://jaspar.elixir.no/

Up-regulated or higher (500):
ABCA1, ABCA12, ABL2, ABLIM1, ABTB2, ABTB3, ACER2, ACSL3, ADAM17, ADGRG6, ADRM1, AEBP2, AFF4, AHNAK2, AK1, AKAP13, AKAP8L, AKAP9, AKR1B1, AKR1C3, ALCAM, ALDH3A1, ALDH7A1, ALG13, AMOTL1,
ANKRA2, ANKRD11, ANXA2, AP1S3, AP2B1, APLP1, APLP2, APOBEC3C, APOO, APP, AREG, ARFIP2, ARID4A, ASCC3, ASTN2, ATAD2B, ATG7, ATOSA, ATP1A4, ATP2A2, ATP5MJ, ATP6AP2, ATP8B1, ATRX, ATXN3,
AXL, BAG6, BAX, BCL2L1, BHLHE40, BICC1, BRMS1L, BSG, BTBD10, BTG1, BTG2, BUB3, C2CD3, C5, CA12, CADM1, CALD1, CALR, CAMK1D, CAPN2, CAPNS1, CARS1, CASK, CASP10, CAV1,
CCDC47, CCDC92, CCNI, CCNK, CD109, CD81, CD82, CDPF1, CEACAM1, CELSR1, CENPP, CEP85L, CERS6, CES2, CIC, CLDN2, CLIC1, CLIP1, CLU, CMBL, COL4A5, COL4A6, COL5A2, COL7A1, CORO2A,
COX4I1, COX6A1, CPEB2, CPNE8, CSNK1G1, CST3, CSTF3, CTPS1, CTR9, CTSB, CUEDC1, CYFIP2, CYP4F11, DCAKD, DCBLD2, DDB2, DDIT3, DDX56, DEAF1, DENND5A, DGKA, DIAPH3, DMXL1, DNAI3, DOCK4,
DOCK5, DPP9, DRAM1, DRAXIN, DSC3, DSPP, DST, DUSP14, DUSP16, E2F7, EDA2R, EEA1, EEF1D, EEF2, EFNA5, EGFR, EI24, ELMO1, EMC3, EML2, EMP3, ENO1, ENTPD4, EPAS1, EPB41L1,
EPHA2, EPS8L2, ERC2, ERCC1, ESYT2, EXOC4, F5, FAM53C, FASN, FAT1, FBN2, FBXL2, FBXL5, FBXO22, FBXW7, FCHO2, FDFT1, FDXR, FHL2, FLII, FNDC3B, FOSL1, FRMD5, FYCO1, FZR1,
GADD45A, GALE, GALNT18, GBE1, GCC2, GDF15, GINS4, GIT1, GLRX3, GNAQ, GOLGA4, GOLGB1, GOSR1, GPC1, GPHN, GPX1, GSK3B, GSTP1, GXYLT1, HDLBP, HHAT, HKDC1, HLA-E, HNRNPH1, HRNR,
HSPA12A, HSPA4L, IARS1, IER3, IFT54, IGFBP3, IGFBP4, IKBIP, IL10RB, INPP1, INPP4A, ITCH, ITFG1, ITGA2, ITGA3, ITGA6, ITGB4, ITPRIPL2, KANSL1, KDM4B, KDM4C, KDM6A, KIAA1217, KIDINS220, KIF21A,
KMT2A, KPNA6, KRT18, KRT19, KRT7, KRT8, LACTB2, LAMC1, LCOR, LMNA, LMO7, LOC112694756, LRP10, LSM14A, LURAP1L, LY6E, MACF1, MAFK, MAP1B, MAP2K4, MAP4K3, MAP4K4, MARK2, MARK3, MAST4,
MDM2, MEF2A, METTL8, MFGE8, MGRN1, MICAL2, MICAL3, MICALL1, MON2, MORC4, MPV17, MRPL30, MRPS18A, MRPS18B, MRTFA, MSI2, MTHFD1L, MUSK, MYO5A, MYOF, N4BP2L2, NADSYN1, NAP1L4, NBAS, NBDY,
NCEH1, NCOA4, NCOR1, NEDD9, NFAT5, NFYC, NINJ1, NME1, NRG1, NSD1, NTN4, NUAK2, OCIAD1, ORAI2, OTUD5, PALLD, PANK2, PAPPA, PARK7, PCLO, PCM1, PCNA, PCNP, PCNX1, PCNX2,
PDE4C, PDZD8, PFKFB4, PFKP, PGAP1, PGRMC2, PHLDA3, PHPT1, PICALM, PKM, PLAAT3, PLCL2, PLCXD2, PLK2, PLS3, PLXNB2, POLH, POTEF, PPFIBP1, PPM1A, PPM1D, PPME1, PPP1R12A, PPP1R15A, PPP2R1A,
PPP2R2A, PPP2R5E, PRAG1, PRDX5, PRKX, PRNP, PROCR, PRRC2C, PRSS23, PSMA4, PSMD8, PSME4, PTAFR, PTBP3, PTEN, PTGS2, PTP4A1, PTPN14, PTPRK, PTPRM, PTTG1IP, QARS1, RAB1A, RAD51C, RAPGEF1,
RASSF6, RB1, RBMS1, RDX, RETSAT, REV3L, REXO2, RFK, RFX7, RGS20, RHBDD2, RHCG, RNF103-CHMP3, RNF121, RNF19B, RPL11, RPL27, RPL4, RPS14, RPS19, RPS25, RPS27A, RPS27L, RPS6KA3, RRAD,
RRM2B, RSF1, RTN4, S100A10, S100A4, S100A6, SACK1H, SACS, SAMD4A, SCARB1, SCRIB, SDC1, SEC61A1, SENP6, SERPINE1, SERPINE2, SERTAD1, SESN2, SF3B2, SFTPA2, SGMS1, SIRT2, SKAP2, SLC2A1, SLC38A1,
SLC3A2, SLC48A1, SLC52A1, SLFN5, SLTM, SMAD3, SMG6, SMOC1, SNTB2, SNW1, SPAG1, SPATS2L, SPECC1, SPIRE1, SPPL2A, SPTBN1, SQSTM1, SRGAP2, STAT1, STAT3, STK17A, STOM, SUCLG2, SUCO, SULF2,
SUPT20H, SUSD6, SWAP70, SYNE1, SYT1, SYTL2, TAF3, TANC1, TASP1, TBK1, TCAIM, TCP11L1, TEAD1, TET2, TFPI2, TGFBI, TIGAR, TIMP1, TKT, TLE4, TM7SF3, TMCC1, TMEM131, TMEM68, TNFAIP8,
TNFRSF10A, TNFRSF10B, TNFRSF10D, TNFRSF12A, TNIP1, TNS4, TOB1, TP53I3, TP53INP1, TPM2, TRAF4, TRAM1, TRIAP1, TRIML2, TRPM7, TSC22D2, TSPAN14, TTYH3, UBA1, UBASH3B, UBB, UBC, UBE2H, UBE2M, UBR4,
UNK, VCAN, VEZF1, VPS13C, VPS35, WARS1, WASF2, WWC1, XPC, YAP1, YBX3, YME1L1, ZBTB38, ZBTB4, ZBTB43, ZC3H13, ZC3H3, ZFR, ZMAT3, ZNF195, ZNF37A, ZNF385A, ZNF654, ZNFX1, ZSWIM6

Down-regulated or lower (500):
RASAL2, RPS8, ARL6IP6, DYM, PAK4, PACS1, UBE2K, NAP1L1, RBFOX3, KAT6B, SNX25, RREB1, FERMT2, NPLOC4, RBL1, RORA, PTGES3, VDAC2, TNS3, FBXL17, RPL13A, OSBPL10, PLCB1, RNASE12, RPLP1,
CD2AP, KLHDC10, GRAMD1A, GPCPD1, BABAM2, MGST1, CAMK2D, LRP6, MIPOL1, PRPF8, CUX1, INO80, PLEKHA5, AOPEP, DIAPH2, PRPF3, VTI1A, EDARADD, NUP160, ERMP1, ABCC3, LARGE1, TUBB, NVL, ZBTB35,
PIR, FTL, CRK, NUP210, EP400, CNKSR3, HIPK2, ZNF280D, ATP1B1, POLA1, TMSB10, TBC1D8, CLIP2, MLLT10, CTCF, LARP4B, FGB, RPS16, HNRNPL, PIK3C2B, AGAP1, RSRC1, EPB41, NSMCE2, ACACA,
ARHGAP26, ATE1, DPYSL2, GTF2IRD1, COBL, GMDS, ERBIN, SND1, ERC1, MKLN1, ZMYM2, ARHGAP32, NUCKS1, PLCB4, ZCCHC7, ANKH, ITGB5, ARHGAP17, RAB10, ECPAS, STK24, TNRC18, VPS35L, SERPINA2, VPS13A,
CPT1A, SREBF2, NBEAL1, FHIT, REEP3, EML4, YWHAE, GSR, THSD7A, LPGAT1, NSD2, RNF216, KIF18B, EPS8, THOC2, TNPO3, PDE10A, WNK1, PBX1, MED13L, ABHD3, TRIM37, NLN, TBX18, ZSWIM5,
ZNF609, PTPRJ, SRRM1, BMPR1B, PPCDC, UBA2, NUMB, USP25, PPP6R3, DNM1, NF1, AKT3, PDS5A, WDR70, ADAM10, IQGAP2, VCP, GLI2, COL4A3, PTPN12, PTMA, KDM2A, GRAMD1B, RBPMS, SLC12A2,
INTS6, BRAF, UBE2D2, MAST2, CYP20A1, SLCO3A1, PLA2G4A, MYO5C, TMEM245, PARN, CELF1, PALS2, PHGDH, SNRNP200, TFCP2, RSBN1L, CLPTM1, FN1, CMSS1, GABRB3, CBFB, SRPK2, PIAS1, CDK13, SKIL,
DENND4A, ZFAND6, MPRIP, KANK1, ZNF518A, NIPSNAP2, SOS1, PDGFD, AGFG1, TTC28, MYO18A, TRIO, PTGR1, PATJ, RBMX, TPM4, KIF13A, BICD1, SLC7A5, BRIP1, LLGL2, PAFAH1B1, TBC1D9B, FOXJ3, TRIP12,
MYADM, NUP98, RTTN, CALU, ANAPC5, NMT1, SUMF1, IMMP2L, ARHGEF3, TUT4, PCDH9, ARHGEF28, CHD3, SYNE2, LPP, MACROD2, ABCC1, IRS2, HUWE1, FILIP1, ARID2, GLIS3, FOXP1, MTFMT, BTBD7,
PPP1R13B, DIP2B, STRN3, GCLC, XPO7, KIAA0319, BAZ1B, ZFAND3, ASPH, MAGI3, ST6GAL2, NCOR2, RAD51B, NBEA, SLC23A1, PLCH1, CENPK, JPT1, RHPN2, NRF1, ADD3, HNRNPF, PDE4D, WWTR1, TOP6BL,
BRI3BP, DPY19L1, EZR, MYO1E, TSPAN15, MAN2C1, VAC14, MAML3, KDELR1, MGAT5, SCD, WDHD1, PARD3, MIA2, PABPC1, PMEPA1, WWOX, YWHAQ, SIK3, UBXN4, SEL1L3, FOXK1, LRRFIP1, TP63, CHCHD3,
RPL30, TCF25, HEATR5B, NPRL3, AKR1C1, JMJD1C, CDK19, PDE7A, ZNF292, DOCK10, IPO9, SMARCC1, TLK2, ACOD1, LBR, RASA2, UGDH, THSD4, ZNF251, NEK7, HNF1A, GPC6, PRPF38B, ACTN4, LRRK1,
FCGBP, BCAS3, NRG2, TNPO1, VASP, LIN52, ATP2B1, PSD3, CKAP4, HGSNAT, SBF2, RALY, HIF1A, BIRC6, HECTD1, CENPF, RPH3AL, CAMKMT, GULP1, TMPO, NRP1, FARS2, SLC39A11, DIPK1A, BRWD3,
MEIS2, MAP7, STAT5B, SMC4, AGO2, PPP3CA, SPIDR, IREB2, LPAR1, LITAF, LARP1, MAP3K20, KNTC1, RNF145, FAM222B, RHEB, GPR39, CNTNAP3B, ARID1B, MEGF9, CYP24A1, LIMCH1, DTNB, ARIH1, CACNA2D1,
DLG1, RPS18, GCLM, HIP1, FBXW8, SETBP1, ARHGAP35, USP34, NCAPG2, PHLPP1, FGD6, DHDDS, MUC5AC, ZNF704, SIPA1L3, NR4A1, RCOR1, UBE3C, GEN1, CD44, NFATC2IP, WDFY1, CYRIB, TMEM123, MIS18BP1,
EIF2AK1, NINL, ANO10, ADCY9, MTUS1, EIF4B, EIF4A1, PCSK6, NFIA, KIF14, NRIP1, LRP8, RBM6, DNM1L, LGR4, MYO10, OPHN1, XPO1, NFIB, ATXN7L1, TGIF1, PHF14, FAF1, TXNRD1, PPP1R9A,
PTPRA, PDE4B, ARL4C, UBL4A, AARS1, MYO19, BPTF, MCU, UTP20, LGALS12, DNMT1, HELLS, TMTC2, EHBP1, CCDC138, TRA2B, UIMC1, VMP1, SLX4IP, ITGB1, THADA, ABCC2, SEPTIN7, TNRC6B, ALDH3A2,
RNF213, GPATCH8, SH2D4A, HM13, CSGALNACT1, HACD3, PDLIM5, RNF38, TBL1X, COP1, MSH3, EIF4G3, PDE8A, RNF217, ZNF277, CCT4, PI4KA, NRCAM, SBNO1, USP3, HACD2, FANCA, PTK2, PHC3, SLC25A2,
TAOK3, RARB, ARB2A, IGF2BP2, ASH1L, R3HDM1, EXOC6B, ATXN1, CNTN1, CLASP2, TUBA1B, GRB2, RNF111, RPL12, RPL10A, MEIS3, DAPK1, AGR2, SLC22A3, CHD4, R3HDM2, BRCA1, CDC42BPA, SMYD3, SETD5,
CEACAM6, FMNL2, TCF7L2, SETD2, PCDHB16, SEC11A, NAMPT, ANTXR1, LUC7L, DOCK1, ATAD5, SRGAP1, PDE3A, SLC1A5, PRKCA, NT5C2, KHDC4, FLNB, VKORC1L1, PHF20, HEATR5A, OLA1, ANP32B, FBXO17, TACC2
